Organism: Homo sapiens
Source: Harmonizome dataset LINCS L1000 CMAP Chemical Perturbation Consensus Signatures
Set type: small molecule perturbation
Association: gene-small molecule associations by differential expression of gene following small molecule perturbation
Measurement: gene expression by L1000 assay

Increased expression (223):
HSP90B2P, STK25, ITGB5, CBR1, RAB2A, STX1A, DUSP11, TMPRSS4, ETNPPL, DLGAP2, MTDH, OLR1, RBM7, CACNG3, TFAP2A, FMR1, MED4, CTAGE9, RIMBP2, COPS5, EED, CEL, AHR, CAMKV, RNF139,
CRLF1, SCN3B, NRGN, ETS2, ZNF195, NDUFA10, S100A14, NUP62, ANP32E, SAMD9, RAP1A, AGPS, PDLIM3, CD14, COL10A1, COPS8, ATP6V1H, SF3B4, ACTL6B, ZNF22, TLK1, B3GNT2, SIPA1L1, SCP2, CYP2E1,
MN1, ITGB6, GAD2, CAMK2A, ST6GALNAC5, RBM4B, RGCC, CHST1, COMP, STK38L, SHANK2, AKAP11, CDC50A, AKAP1, KRT23, PCSK2, SPIN1, GNAI3, ESRRA, MUC5B, PPP1CA, TCAF1, ABI1, ONECUT1, PLEKHF2,
ASF1A, MEX3D, CHMP1B, SDS, UBE2W, ETFA, METRN, LMO3, TMEM47, PLCB1, MTERF4, ARPP21, NIPBL, YTHDF3, COPB1, BGN, ANKRD12, F5, IL4R, NTSR2, INHBA, UBE2A, HSD17B2, CAPZA2, SULF1,
PDYN, COX7A1, CALCRL, EPHB6, SERPINA10, ANO3, NMD3, ZXDB, TMEM70, CP, COL11A1, SEPTIN11, PCNA, MRPL44, FCHSD2, AQP5, RYK, ENC1, IFNGR1, NUDT3, GJB3, CDH13, TXNL1, SLC1A2, STK17B,
TOP6BL, PAQR4, VAV2, MFN1, AZIN1, MED6, ANAPC15, CEPT1, CXCL10, ABT1, DDN, LECT2, MBD2, ABCB4, MTX2, NDST3, RNH1, DDX50, ZPR1, CLEC2B, HPS5, EMC2, KLK10, TMOD3, CCDC6,
AKR1C4, SYMPK, CDK2, ZNF350, HSD17B1, DBR1, ITIH2, COL8A1, RNF7, CCL7, AKR1C3, TM4SF5, ASNSD1, TMED10, PCID2, TFF2, BNIP2, ELF1, MYCNOS, RALA, EIF3M, MARCHF7, FUZ, CYP3A5, APCS,
PEX13, ACTN1, CYP2J2, CYB5R4, LY6H, NDUFA5, C8B, GOLGA5, ACTA2, LDB2, SENP6, KRT7, TDO2, CRYZ, SLC38A4, CCND1, SYPL1, AK5, TNNI2, DSP, MAG, ZC3H13, MAS1, FASTKD2, TACR3,
SPP2, MAPK8, RCHY1, FOXN2, ACTL6A, STUM, TOLLIP, MAT1A, THAP4, ZFYVE21, EIF3E, NAPG, CTSD, SLC10A1, FGFR2, RANBP9, HBS1L, MGMT, SDHD, STAU2, USP1, SMAD4, CD82

Decreased expression (170):
TTC19, CNOT2, CCNJL, ACACA, ZZEF1, STK39, IFT27, ANK2, PIK3CD, RHOF, SRGAP3, CHST11, CIDEC, NDNF, UBR4, CTSW, TTLL5, DNMBP, FADS1, RBM28, LRP8, ACKR1, GTPBP1, ARMH3, ADAMTS9,
DVL2, PMP22, TNMD, FZD2, TMEM184B, ENTREP3, MT1X, NAA40, TRPM3, NOS2, KPNA6, VAV1, SLCO4C1, CERK, LEP, TIMP4, MTCL1, CXCR3, GNS, ACTMAP, NOTCH2NLA, NKIRAS2, XYLT2, MMP2, ACHE,
BLVRB, LITAF, ZC3H12A, DEPDC5, SELPLG, RTCB, ACACB, RAB36, SNTB2, EPHA7, CYFIP2, PCDH9, BEX3, S100B, DEFB4A, ESRRB, EXOSC10, CRTC3, CILK1, ADGRE5, HARS1, IGF2BP2, GALNS, UQCR10, SHOX2,
NUP107, RSPH14, TBL1X, NOP14, OCEL1, NACA4P, LETM1, CS, KIF16B, GBA1LP, DENND2A, PITPNA, PITPNC1, CNOT1, EMC1, THOC5, FMO1, POLR2A, GRB10, ATXN2, CHRDL1, TTC38, SPECC1L, FBXW4P1, DXO,
SNU13, RPL23AP32, RNFT2, IL1B, STAT6, DCAF1, EP300, ESR2, PIK3IP1, URB1, NDRG3, SF3A1, USB1, TMX2, ANKRD11, APP, TRIM9, NHERF4, SFXN1, PRKRIP1, ZBTB16, GOLGA3, FABP3, C11orf21, ADAMTSL2,
SLC24A1, XPNPEP2, HK1, TNFRSF1A, HAVCR1, TOE1, NLGN1, PI15, KCNJ16, GAS2L1, GCAT, DENND5B, RAP1B, IL12RB2, RTL8C, BLVRA, POLR3G, CLCN4, ECI2, KIR2DL1, DHRS11, SPATA6, LRP4, SLC25A37, GLA,
CD96, CLGN, RAB21, MATN2, ZMYND8, BCL3, PRR5, PIGG, RPH3AL, CTNND2, PSEN2, SPOP, JADE1, IGFBP6, PSMC5, KIAA0319L, ABHD14A, RNF187, GARRE1, GGT1

Gene list: BRD-K67319345
